Gene set: GHRL
Species: Homo sapiens
Database: Harmonizome dataset LINCS L1000 CMAP CRISPR Knockout Consensus Signatures
Description: ghrelin/obestatin prepropeptide. This gene encodes the ghrelin-obestatin preproprotein that is cleaved to yield two peptides, ghrelin and obestatin. Ghrelin is a powerful appetite stimulant and plays an important role in energy homeostasis. Its secretion is initiated when the stomach is empty, whereupon it binds to the growth hormone secretagogue receptor in the hypothalamus which results in the secretion of growth hormone (somatotropin). Ghrelin is thought to regulate multiple activities, including hunger, reward perception via the mesolimbic pathway, gastric acid secretion, gastrointestinal motility, and pancreatic glucose-stimulated insulin secretion. It was initially proposed that obestatin plays an opposing role to ghrelin by promoting satiety and thus decreasing food intake, but this action is still debated. Recent reports suggest multiple metabolic roles for obestatin, including regulating adipocyte function and glucose metabolism. Alternative splicing results in multiple transcript variants. In addition, antisense transcripts for this gene have been identified and may potentially regulate ghrelin-obestatin preproprotein expression. [provided by RefSeq, Nov 2014] (NCBI Entrez Gene Database, 51738)
Link: https://ncbi.nlm.nih.gov/gene/51738
Set type: gene perturbation
Association: gene-gene associations by differential expression of gene A following perturbation of gene B
Measurement: gene expression by L1000 assay

Increased expression (250):
SELENOP, KRT23, NIBAN1, DEFB1, KYNU, PCNA, GATM, IFI27, SPARCL1, LMO2, PEG3, PTHLH, PTGER4, CTSC, IGF2BP3, ACKR3, CSTA, WT1, CFI, TPBG, DPYD, CALB1, RARRES1, RASSF2, CHRDL1,
MPZL2, HOPX, CLIC2, GRB7, CD58, IFI16, PIP5K1B, PTGIS, XK, COL15A1, MGP, RAI14, NT5E, CP, CPVL, SLC38A1, C7, SLC6A14, SLC24A3, RPS4Y1, GNAS, GGH, CLU, CSRP3, DST,
FNBP1, MGLL, ADGRL2, DMD, EMX2, ADAM28, STOM, TSPYL5, ST6GAL1, SETBP1, XPO7, ANK2, TNC, RGS5, MEIS1, HPRT1, MMP10, CXCL6, SPRR1B, BRD4, SORL1, SLC16A1, PDZD2, TFPI, ARNT2,
IGFBP5, PLN, SOBP, SLC25A46, PLTP, IL1R1, CYP26B1, GLG1, MEOX2, VWF, ATP1A1, OSMR, CHN2, TYMS, SLC6A8, TSPAN7, FAM3C, IL1RN, FBXO21, ELP1, LGALS3, GALNT6, CADPS2, PLAGL1, AK4,
IL33, KRT6A, LRRFIP1, CRISP3, ALDH1A1, SLC2A10, AQP1, SLC2A5, FRY, SH3BGRL, EDN3, PCLAF, RAPGEF5, ZNF512B, SPRY1, CAV1, HOMER3, SPRR3, LSM5, TIMM9, C2CD5, CFH, CLIC5, DHDDS, PDLIM3,
SLCO3A1, ALDH1A2, TSPAN5, IQGAP2, IRAK3, TACSTD2, PCDH17, CELSR2, ACP6, CA2, SULT1C2, HOMER1, RBMS1, STAB1, MAN2A1, UCP2, MCAM, CEACAM5, TXN, DHRS9, ATP2A2, CAPN6, DNAJA3, INSR, MIR22HG,
FILIP1L, TMEM70, PCP4, CBX6, PTGER3, GCK, MECOM, CES1, MFHAS1, TMEM176B, CXCR4, ITIH5, MCM4, APLP2, BCAT1, HS2ST1, RGL1, PGAP3, RAB38, HAL, MEN1, HMGCS1, SSR3, CTSH, CPE,
PBX1, KANK2, GPNMB, ANKS1A, CLDN10, MS4A3, ENTPD1, S100A9, CNTN1, CAV2, TESC, PLXDC1, SERPINB3, SFRP1, RNF130, SLC7A1, ASS1, BLTP2, CLPX, GUCY1B1, HLA-DRA, PALMD, DLK1, CD74, SLC43A3,
ALDH8A1, FCGBP, HSPA4L, ZFPM2, LAPTM4B, PCSK5, FGFR2, MCTP1, SLBP, MYO1C, HEATR1, TNS1, INAVA, LMBRD1, IDS, AHNAK2, MCOLN1, NPL, ASAP1, RNASE2, GARS1, CDH6, PDGFD, TLE4, AOC1,
CPD, PCDH8, CLEC3B, TMPRSS4, ITSN1, ZFP36L1, COL4A5, SLPI, HBD, ACTN1, PIK3CA, ITGB2, SLC2A9, SUB1, NRN1, DDX11, GSDME, CELSR1, ZBTB38, SEC62, PPP1R16B, FCGR2A, ATP8B4, ARFGEF2, CRYBG1

Decreased expression (249):
DSP, LEF1, AK1, GJA1, BAMBI, MLPH, AGR2, COL11A1, CCP110, UTP14A, IL7R, MMP11, EPCAM, IKBKE, HSPA1A, INHBA, ASCL1, SCUBE2, COL2A1, RHOB, LRRC15, ADK, ID3, FN1, CDC42,
GARRE1, ECI2, PGGHG, DLX2, AKR7A2, FPGS, IGLL1, HAPLN1, GPRC5A, TFPI2, ITGAE, SIRT3, NID2, H1-10, CHKB, MFAP2, RGS1, GPX1, COL5A2, KAZN, SERPINB6, OAZ1, C3orf52, PTP4A2, P3H2,
PRF1, ZBTB18, BIN1, ATP6V0E2, PMP22, PPP1R3C, NR4A2, MAP4K4, SLC39A6, XIC, ADD3, RHOBTB3, POLR2L, COMMD3, KRT18, CD3D, NKX2-1, SERPINB9, CDH1, CCL5, SORD, COPS7A, COL10A1, TFF1, GSTO1,
COBL, GPX4, ID4, CCN2, DLL3, MIA, COL9A2, REEP5, PCOLCE, PYCARD, ACAN, CD2, NUPR1, HOXC6, IRX5, RGS4, OXA1L, EDN1, POLR2E, SPR, PLK1, PTPRCAP, PDCD4, CHAC1, PIN1,
EEF1D, NEBL, YME1L1, SLC2A3, AKR7A3, PLEKHM1, ERP29, KLF2, GRWD1, BPHL, KRT19, HOXB13, GZMK, SLC4A4, SCD5, PRPS1, SKIC8, CYP1A2, MYBL1, UFD1, CPB1, CD9, CCR5, DIPK1A, BMP5,
EDF1, COMP, MAP2K6, TMEM14A, BTBD1, CLDN4, KLK3, DCXR, GNPTAB, SIDT1, CTSZ, PHKA1, PHB2, ATP8A1, TKTL1, FIS1, TRAPPC2L, CD27, GZMB, GAL, EIF3F, CCR7, PDHX, CRLF1, OMG,
CD79A, ZAP70, ITGBL1, LILRA4, ELF3, PIMREG, SMYD2, EFNA1, PAEP, RALY, SCD, LUM, PLAAT3, AUTS2, TULP4, MAMLD1, MFAP3L, TECR, KLK2, PRP4K, VAMP1, GSTA4, ELN, HRAS, RGCC,
ATP9A, VCAN, DERA, ANXA6, NSF, CEL, NVL, CD7, REPIN1, RGS10, SNF8, TNIP1, TRIM28, ODC1, EIF4A3, VAMP8, ARPP19, BTN3A1, ID1, RIPK4, AEBP1, TGFBI, FZD2, DPH5, CFLAR,
FASN, AP1S1, GPA33, LYRM4, PSMC3, HS1BP3, NR1D2, BIRC3, LTB, MLF1, TTC3, NKX3-1, KAT6B, TCF7, ENO2, TAF15, CGA, IRF7, RETREG1, UBE2NL, TALDO1, FCMR, STAT4, ADRB2, ACAT2,
HNRNPH1, CHI3L2, EVL, ALX1, FSTL1, S1PR4, MRPL40, HMG20B, DACH1, MXRA8, FOXA1, ACLY, FOLH1B, NPR3, SEC11A, MRPS2, NARF, BMPR1B, MARCKSL1, PDK4, THBS1, CCNA2, CHI3L1, ITK
